# A-Netherlands-602-2009(H1N1)_36Hour_None_GSE40844

Organism: Homo sapiens
Source: Harmonizome dataset GEO Signatures of Differentially Expressed Genes for Viral Infections
Set type: virus perturbation
Association: gene-virus associations by differential expression of gene following viral infection
Measurement: gene expression by microarray

Increased expression (299):
LYAR, PARP12, ZNF280C, XAF1, ZCCHC2, TRA2A, SP140L, MX2, SHFL, AZI2, ETS1, LRRC8B, GPAT3, LGALS9C, LYSET, KHDC4, HYAL4, IRF4, GINS1, MLKL, TYMP, LOC114224, PARP14, DDX21, XBP1,
THEMIS2, TAP1, IFITM1, TLK2, PSMB9, BST2, NR4A3, DPP9, NSMCE3, PHACTR4, PDIA3, ERAP2, GNB4, STPG4, MSX2, PSMB2, LAMP3, FCMR, TXNDC9, FOXD4, FYCO1, ITSN2, SENP3, MYO1G, TRIM22,
C10orf95, ZNF239, SP140, DHX58, MRPS11, PRSS22, SPDYE3, SP110, MAN2C1, POM121, LYSMD2, IL12A, TRIM14, PRR4, DPH2, SLC15A3, VKORC1L1, TAPBP, RRN3P1, DDX3Y, DNAJA1, MED1, MYC, INO80C, IGSF22,
AKAP14, ZBP1, DTX3L, MAGOHB, IFIT5, IRF9, IFI44L, CBFB, HSPB9, DDX60L, RBM39, MTF1, LOC644656, LOC100131929, PHF11, ADAMTS9, SOCS1, HBEGF, TMEM223, TADA2A, LDLR, CDKN1A, PDSS1, DLC1, DPH3P1,
EMC7, LINC00165, CNDP1, DUT, TPM1, HDX, SEC23A, RRN3, DDX3X, TRIM56, IFITM2, POTEM, THBS1, HP, WT1, HSH2D, OAS3, SRRD, LNPEP, WASHC4, IFI16, PML, B2M, HCLS1, PCGF5,
SOCS3, IFNA5, POTEE, TNFSF13B, ZNF281, MICAL2, PROCR, POLR2K, SAMHD1, RAMAC, C6orf15, MED13, RSAD2, VPS29, ZNF674-AS1, SNORD22, MB21D2, LINS1, RASGRP3, RBM6, FAR1, AVIL, SPRY4, TRMT61A, DUSP2,
DCLRE1C, CD86, PLSCR1, KLHL29, RHCG, IRF7, RFPL1, FLT3LG, LGALS9, IFITM4P, APOL2, ZEB2, BTN3A1, SFXN4, DBF4B, HSPA5, APOL3, SEH1L, G3BP2, EPSTI1, NMI, ZC3H3, AKAP8L, SLC25A28, PAM16,
LATS2, LRP2BP, NFKBIA, TMEM39A, HK2, GBP1, USP18, EREG, RIPK2, MCM10, DNTTIP2, IER3IP1, CYP51A1, POM121L8P, PTPRB, BCAR3, TTC38, RBM19, PLAA, BAG3, KRT16, LINC00216, CAPRIN2, IFIT3, FGF18,
SNORA70, SCO2, BCCIP, BCOR, IFIT2, GEMIN7, DMKN, CD300E, CCL5, ETV7, LIPG, OR2C1, GPR135, PARP9, PCSK6, LIX1, PUS7, TSPAN16, TNFSF10, RTP4, FPGS, KHSRP, SNHG11, NFKB2, GBP3,
PGM5, AEN, SCML1, PSMD12, CRLF3, ZNF324, TSPAN14, FUNDC2, EIF2AK2, CAVIN3, GBP4, HERC5, GATA3, ADAM19, TMEM140, RTP1, TRANK1, MAGOH, CACNA1G, DCBLD1, LYG2, OGFOD3, SERPINB9, TNFRSF10A, MICB,
RNF34, APOBEC3G, ACTN2, RELB, GIMAP8, ARL11, TBX5-AS1, SLC35B1, KLRA1P, TRIM26, TXN, PSORS1C1, OXSR1, SLC25A25, NCOA7, RBAK, PI4K2A, TGM2, CLTRN, ZNF547, PTS, PDZD2, PI4K2B, HDAC9, OAS2,
MTA2, MAP2K3, UBAP2, TRIM38, MAIP1, PAPLN, TAP2, SAMD9, POU5F1, LOC727820, UTP14A, JAKMIP2, C6, SORD, RPA4, PTGER4, SEMA3A, STING1, SAA4, WDR33, IBSP, UBA7, CARINH, CHCHD4

Decreased expression (300):
PGPEP1, CYP3A4, RTF1, PHKB, CFAP73, MTPN, ZFHX4-AS1, NHSL3, TIGD4, PFKM, MYEF2, GSTZ1, EDIL3, SEMA3D, LEMD2, HEXIM2, TMC5, PRKCA, ZCCHC24, SPEG, PDE4B, GAB1, MXD4, TTC39A, HAT1,
LMCD1, PYGL, PLEKHS1, CAPN12, UBR4, HOXB3, TRIM9, XKR6, LOC100129033, ROBO1, NPDC1, RREB1, AUH, TTC3, SLC35A1, RAD21, TMEM248, ZNF138, STK16, MAPRE2, UBL3, SLC44A5, ARID5B, IGF2R, VPS13B,
ST6GALNAC1, CCPG1, RARS2, TBC1D1, RNF130, C9orf85, SIRT3, ZC4H2, PHLDB1, WDR54, FANCI, AKAP9, CRACD, MCF2L, SCRN1, WDR13, RAB4A, EVI5, KIF13B, COQ10A, PNKD, ATOSA, ACVR2A, PLD1, PLEKHF2,
CAPN6, BCKDHB, CCNO, BLOC1S5, TPPP3, GYG1, CDC42BPA, KCND1, WDR91, SEC63, PCYOX1, NUDCD2, CTTNBP2, FGFR1, HS6ST1, LOC100506014, NAT9, ATP8B3, GLIS3, LOC100268168, RPA1, DTD2, PPFIBP2, MMP7, SMC5,
ATP12A, BCAT1, GLG1, CYB5R5, RNF187, ATG10, ADD3, CNOT7, GUCY1A1, GLCCI1, PPM1B, IFT172, RALGPS1, ZCRB1, MOCS2, MIB1, GLB1, USP9X, AGBL5, PLA2R1, DPP4, CLMN, MINDY1, MRPS27, PLEKHA7,
SMARCC2, NCOA2, ADPRHL1, GOLPH3L, PARD3B, STARD8, IFT70A, DAGLA, CWF19L2, NIPAL3, PINK1, ALDH2, HEXA, CACNA2D4, RAB5IF, PSPH, CRTAP, RETREG1, GMCL1, SCNN1G, ATXN3, ARFIP1, UGT2B7, ARHGAP18, SOCS6,
SSR1, LAMP2, PNRC1, ATP9B, SV2B, IKZF2, FAM20B, GYG2, SELENBP1, TCP11L2, VPS37D, ADGRF1, STMN1, BFSP1, OGFOD2, CDS1, FAM13A, EXOC4, RAG1, MAN1A2, TMEM168, VTCN1, AGFG2, RCCD1, CHST6,
HIPK1, TENT5B, ZNF702P, MDH1, SLCO1B1, WHR1, MPC2, DCTN2, RHBDL2, TNRC6B, ATG2B, TFDP2, ARHGEF39, ATP9A, YIPF3, KATNAL1, MBD4, LOC389705, IL1R1, SLC4A4, PRR15L, ATP2B4, TLCD4, LOC100505851, ASCL2,
KCTD19, SIRT4, FMN1, EPG5, RASGEF1A, ANK3, CDHR3, SLC25A26, PDCD4, CCT6B, RGPD2, CLCN3, SEPHS1, NDRG4, FAM47E, CYP27A1, ING4, SMOC2, SGO1, TTC7A, ITPKB, MUC20, ATP7A, HOOK1, SKIC3,
KCNG4, P4HTM, MYRIP, MSR1, MFF, VAV3, ATM, PBX1, KATNAL2, F11R, ZNF879, TTC33, GET1, ADAM22, FGD5-AS1, SLC29A3, PDK3, FGFR2, SCD5, MLPH, MARCHF6, LSM14A, BTBD8, TRPT1, CTHRC1,
PUM1, PCTP, SLC16A2, ADH5, GNAQ, TP53INP1, MGAT3, ZNF251, LINGO4, CIRBP, CIAO2A, DEPDC1B, CASK, MED12, PPP1CB, KIF3C, PPIP5K2, WASHC2C, VILL, FARP1, PSCA, BLTP1, TACC2, ADGRE5, LOC283278,
PCYT1B, CPD, NECAB1, AKR7A2, SYTL2, CHMP3, WFDC2, C1orf21, SALL2, PEX13, CCDC198, SMARCD3, CYP4F3, FBXO15, KIAA0930, GCKR, SUSD6, SLC16A12, GDPD1, TBC1D25, MLYCD, KDR, SAMD13, FEZ1, PACSIN1

Study: GSE40844
Link: http://www.ncbi.nlm.nih.gov/geo/query/acc.cgi?acc=GSE40844
